# LJP006 HT29 24H-radicicol-10

Organism: Homo sapiens
Source: Enrichr library LINCS L1000 Chem Pert
Set type: genes differentially expressed after treatment with a drug or compound
Resource: https://clue.io/

Up-regulated or higher (60):
ABCB6, ABHD4, ADGRG2, AKR1C1, AKR1C2, AKR1C3, AZGP1, BAG3, BEX1, CBR1, CD163, CD36, CDC50B, CTSL, CYP1A1, CYP4B1, DKK1, EMX2, FGF13, FGG, FOLR1, FOSL1, GCLC, GLRX, GSTA1,
H2BC4, HMOX1, HSPB8, ID1, KYNU, LMO3, MIR22HG, MSMB, MVP, NACC2, NQO1, NRCAM, NRIP3, PCOLCE2, PGC, PLIN2, PLPP3, PODXL, PRSS23, PRUNE2, QPRT, RAB11FIP2, RHOBTB3, SERPINI1, SLC7A11,
SQSTM1, STOM, SULT1A1, TENT5A, TPBG, TSPYL5, TXNRD1, WIF1, ZIC1, ZNF395

Down-regulated or lower (46):
- VCAM1 (vascular cell adhesion molecule 1)
- PXMP2 (peroxisomal membrane protein 2)
- COL10A1 (collagen type X alpha 1 chain)
- HES1 (hes family bHLH transcription factor 1)
- VTCN1 (V-set domain containing T cell activation inhibitor 1)
- MAD2L1 (mitotic arrest deficient 2 like 1)
- RGS2 (regulator of G protein signaling 2)
- CD200 (CD200 molecule)
- TOP2A (DNA topoisomerase II alpha)
- RARRES2 (retinoic acid receptor responder 2)
- LEPROTL1 (leptin receptor overlapping transcript like 1)
- LOXL1 (lysyl oxidase like 1)
- KRT6B (keratin 6B)
- ZBTB18 (zinc finger and BTB domain containing 18)
- TM4SF1 (transmembrane 4 L six family member 1)
- IL15 (interleukin 15)
- MYLK (myosin light chain kinase)
- AMIGO2 (adhesion molecule with Ig like domain 2)
- CCNF (cyclin F)
- ZNF586 (zinc finger protein 586)
- MXRA5 (matrix remodeling associated 5)
- INHBA (inhibin subunit beta A)
- SFRP1 (secreted frizzled related protein 1)
- RGS1 (regulator of G protein signaling 1)
- DCN (decorin)
- KLK10 (kallikrein related peptidase 10)
- PTGS2 (prostaglandin-endoperoxide synthase 2)
- RGS4 (regulator of G protein signaling 4)
- RBM3 (RNA binding motif protein 3)
- SEPTIN11 (septin 11)
- MYB (MYB proto-oncogene, transcription factor)
- NREP (neuronal regeneration related protein)
- SERPINB9 (serpin family B member 9)
- CDK1 (cyclin dependent kinase 1)
- NDP (norrin cystine knot growth factor NDP)
- EFNB2 (ephrin B2)
- TM2D3 (TM2 domain containing 3)
- TYMS (thymidylate synthetase)
- CCL19 (C-C motif chemokine ligand 19)
- ACTA2 (actin alpha 2, smooth muscle)
- COL5A2 (collagen type V alpha 2 chain)
- NMU (neuromedin U)
- BIRC3 (baculoviral IAP repeat containing 3)
- UBE2C (ubiquitin conjugating enzyme E2 C)
- CEP170 (centrosomal protein 170)
- PLAT (plasminogen activator, tissue type)
